Set: CB-83-ZW70_0.1uM
Species: Homo sapiens
Database: Harmonizome dataset NIBR DRUG-seq U2OS MoA Box Gene Expression Profiles
Description: Dose=0.1uM, Bumetanide, Inhibits the sodium-potassium ATPase pump targeting CA4, CA5A, GPR35, SLC12A1, SLC12A2, SLC12A4, CA5B, SLC12A5 (Novartis, 2471)
Link: https://pubchem.ncbi.nlm.nih.gov/compound/2471
Set type: drug perturbation
Association: gene-drug perturbation associations by differential expression of gene following drug perturbation
Measurement: gene expression by RNA-seq

Increased expression (50):
RPLP2 APRT C19orf33 FAU S100A2 RPLP1 COX7C SSR4 GAPDH RPS27 COX5B NDUFA11 RPL18A COX8A S100A6 RPL37A RPS19 MYL6 RPS29 PHPT1 ZSWIM5 S100A9 RPL38 RPS14 UQCR11
COX6A1 YBX1 SNRPD2 ROMO1 COX6B1 RPL18 FCN1 KRT81 PSMB3 RPL31 RPS13 RPL23 RPL19 RPS25 ATP5MF RPL13A RPS21 NCAPD2 RPS10 MRPL14 POLR2L M6PR RPL28 NDUFB10 RPS15A

Decreased expression (5):
- DHRS2 (dehydrogenase/reductase 2)
- MAGED1 (MAGE family member D1)
- PKM (pyruvate kinase M1/2)
- SLC20A2 (solute carrier family 20 member 2)
- POLR1A (RNA polymerase I subunit A)
